Organism: Homo sapiens
Source: Harmonizome dataset LINCS L1000 CMAP Signatures of Differentially Expressed Genes for Small Molecules
Set type: small molecule perturbation
Association: gene-small molecule associations by differential expression of gene following small molecule perturbation
Measurement: gene expression by L1000 assay

Increased expression (120):
- 1060P11.3
- A2M (alpha-2-macroglobulin)
- ABAT (4-aminobutyrate aminotransferase)
- ADD3 (adducin 3)
- AKR7A2 (aldo-keto reductase family 7 member A2)
- AKR7A3 (aldo-keto reductase family 7 member A3)
- ALDOB (aldolase, fructose-bisphosphate B)
- ARHGEF18 (Rho/Rac guanine nucleotide exchange factor 18)
- ATF3 (activating transcription factor 3)
- ATP6V1D (ATPase H+ transporting V1 subunit D)
- BAMBI (BMP and activin membrane bound inhibitor)
- BGN (biglycan)
- CA2 (carbonic anhydrase 2)
- CADM1 (cell adhesion molecule 1)
- CAP1 (cyclase associated actin cytoskeleton regulatory protein 1)
- CCDC28A (coiled-coil domain containing 28A)
- CCND3 (cyclin D3)
- CCNL1 (cyclin L1)
- CHGB (chromogranin B)
- CHKA (choline kinase alpha)
- CITED2 (Cbp/p300 interacting transactivator with ED-rich tail 2)
- COL1A1 (collagen type I alpha 1 chain)
- CYLD (CYLD lysine 63 deubiquitinase)
- DDIT3 (DNA damage inducible transcript 3)
- DHRS2 (dehydrogenase/reductase 2)
- DLK1 (delta like non-canonical Notch ligand 1)
- DLX2 (distal-less homeobox 2)
- DNAJC6 (DnaJ heat shock protein family (Hsp40) member C6)
- EFHD1 (EF-hand domain family member D1)
- EPAS1 (endothelial PAS domain protein 1)
- EZR (ezrin)
- FABP1 (fatty acid binding protein 1)
- GADD45A (growth arrest and DNA damage inducible alpha)
- GADD45B (growth arrest and DNA damage inducible beta)
- GAGE3
- GSDMB (gasdermin B)
- GUSBP11 (GUSB pseudogene 11)
- H1-2 (H1.2 linker histone, cluster member)
- H2AC17 (H2A clustered histone 17)
- H2BC21 (H2B clustered histone 21)
- H3C10 (H3 clustered histone 10)
- H4C8 (H4 clustered histone 8)
- HIP1R (huntingtin interacting protein 1 related)
- IFI6 (interferon alpha inducible protein 6)
- IFRD1 (interferon related developmental regulator 1)
- IGFBP5 (insulin like growth factor binding protein 5)
- IGL (immunoglobulin lambda locus)
- IL17RB (interleukin 17 receptor B)
- ITM2C (integral membrane protein 2C)
- JUN (Jun proto-oncogene, AP-1 transcription factor subunit)
- KHDRBS1 (KH RNA binding domain containing, signal transduction associated 1)
- KRT20 (keratin 20)
- L1CAM (L1 cell adhesion molecule)
- LDLRAD4 (low density lipoprotein receptor class A domain containing 4)
- LGALS4 (galectin 4)
- LIMCH1 (LIM and calponin homology domains 1)
- MAGEA3 (MAGE family member A3)
- MAGEA6 (MAGE family member A6)
- MAGEB2 (MAGE family member B2)
- MAP1LC3B (microtubule associated protein 1 light chain 3 beta)
- MAPRE2 (microtubule associated protein RP/EB family member 2)
- MARCHF3 (membrane associated ring-CH-type finger 3)
- MCOLN1 (mucolipin TRP cation channel 1)
- MT1F (metallothionein 1F)
- NCAM1 (neural cell adhesion molecule 1)
- NEDD9 (neural precursor cell expressed, developmentally down-regulated 9)
- NFIL3 (nuclear factor, interleukin 3 regulated)
- NFKBIA (NFKB inhibitor alpha)
- NLRP2 (NLR family pyrin domain containing 2)
- NOSIP (nitric oxide synthase interacting protein)
- NPC1 (NPC intracellular cholesterol transporter 1)
- OGA (O-GlcNAcase)
- PAPSS2 (3'-phosphoadenosine 5'-phosphosulfate synthase 2)
- PDPK1 (3-phosphoinositide dependent protein kinase 1)
- PEG10 (paternally expressed 10)
- PHKG2 (phosphorylase kinase catalytic subunit gamma 2)
- PIK3CD (phosphatidylinositol-4,5-bisphosphate 3-kinase catalytic subunit delta)
- PIM1 (Pim-1 proto-oncogene, serine/threonine kinase)
- PLA2G15 (phospholipase A2 group XV)
- POLB (DNA polymerase beta)
- POLG2 (DNA polymerase gamma 2, accessory subunit)
- PTBP2 (polypyrimidine tract binding protein 2)
- PTPN1 (protein tyrosine phosphatase non-receptor type 1)
- RAB29 (RAB29, member RAS oncogene family)
- RABGGTB (Rab geranylgeranyltransferase subunit beta)
- RAD9A (RAD9 checkpoint clamp component A)
- RCAN1 (regulator of calcineurin 1)
- RGS16 (regulator of G protein signaling 16)
- RHOBTB3 (Rho related BTB domain containing 3)
- RIMS3 (regulating synaptic membrane exocytosis 3)
- RIOK3 (RIO kinase 3)
- RPS4Y1 (ribosomal protein S4 Y-linked 1)
- RRAGD (Ras related GTP binding D)
- SAT1 (spermidine/spermine N1-acetyltransferase 1)
- SCG5 (secretogranin V)
- SCGB1D2 (secretoglobin family 1D member 2)
- SCGB2A2 (secretoglobin family 2A member 2)
- SDC4 (syndecan 4)
- SFRP1 (secreted frizzled related protein 1)
- SPINK1 (serine peptidase inhibitor Kazal type 1)
- SRPK2 (SRSF protein kinase 2)
- STX7 (syntaxin 7)
- TBC1D31 (TBC1 domain family member 31)
- TEX10 (testis expressed 10)
- TGFA (transforming growth factor alpha)
- TIPARP (TCDD inducible poly(ADP-ribose) polymerase)
- TKTL1 (transketolase like 1)
- TMEM131L (transmembrane 131 like)
- TNFAIP3 (TNF alpha induced protein 3)
- TNFSF4 (TNF superfamily member 4)
- TOX (thymocyte selection associated high mobility group box)
- TP53BP2 (tumor protein p53 binding protein 2)
- TSPAN7 (tetraspanin 7)
- TUFT1 (tuftelin 1)
- UAP1L1 (UDP-N-acetylglucosamine pyrophosphorylase 1 like 1)
- UCP2 (uncoupling protein 2)
- WDR19 (WD repeat domain 19)
- WSB1 (WD repeat and SOCS box containing 1)
- ZMAT3 (zinc finger matrin-type 3)
- ZNF451 (zinc finger protein 451)

Decreased expression (179):
ADIRF, AHNAK, AHNAK2, ALCAM, ALDH1A3, ALDH3A1, ALDH3A2, ANP32A, ANXA3, APLP2, ARID1A, B3GNT1, BASP1, BCHE, CA12, CAPN2, CCNA2, CCNB2, CCND1, CD99, CDC25A, CDC25B, CNPY2, COL6A2, COMT,
COPS7A, CSK, CST3, CSTB, CXCL1, CXCL6, CXCL8, DCLK1, DKK1, DLG5, DUSP4, ECI2, EFS, EIF1AX, EMP3, ERBB2, ESR1, F12, FASTKD5, FCGRT, FERMT1, FGFBP1, FKBP11, FLNA, FOSL1,
GABPB1, GANAB, GBE1, GSTO1, GSTP1, GTF2H5, HBB, HMGA2, HOXA10, HOXB2, HOXB7, HSPB8, IER3, IGFBP3, IGFBP6, IPO5, IRAK1, KANK2, KEAP1, KIF20A, KRT13, LAMC1, LAMC2, LCN2, LDLR,
LIPA, LMNB1, LOXL1, LPAR1, LRP10, LSM5, LTF, LY6D, MALL, MAPK13, MAPK6, ME1, MED28, MET, METTL9, MGAT2, MGST2, MLLT11, MMP1, MMP10, MPZL2, MRPL16, MSX1, MTHFD2, MYC,
MYDGF, NBN, NETO2, NME4, NMI, NOP10, NRIP1, NSD2, NUP62, PARP2, PBK, PCBD1, PCLAF, PDIA6, PGM1, PHKA1, PI3, PIR, PON2, PRDX4, PRSS23, PSMA3, PSMB5, PSMB8, RAB13,
RAD23B, RBMX, RBPMS, RCC1, RCN1, RIN2, RPL36AL, RRM2, S100A10, S100A11, S100A12, S100A14, S100A7, S100A9, SACS, SERPINB2, SERPINB3, SERPINH1, SFN, SFPQ, SLC39A8, SLC7A11, SLCO1B3, SMAD3, SORBS3,
SORD, SPAG7, SPRR1A, SPRR3, SPRY2, STEAP1, SYNCRIP, SYPL1, TACSTD2, TBC1D9, TBL1X, TFPI2, TMEM109, TMEM47, TMEM97, TMPRSS4, TMX1, TNFAIP6, TPBG, TPM2, TRIOBP, TSPAN6, TSPAN8, TUBB, TUBB6,
USP7, WDR82, YWHAE, ZBED1

Gene set: BRD-A26002865_V4877_PC3_24.0_h_10.0_um
